Organism: Homo sapiens
Source: Harmonizome dataset LINCS L1000 CMAP Chemical Perturbation Consensus Signatures
Set type: small molecule perturbation
Association: gene-small molecule associations by differential expression of gene following small molecule perturbation
Measurement: gene expression by L1000 assay

Increased expression (29):
- PLCB3 (phospholipase C beta 3)
- RALB (RAS like proto-oncogene B)
- RAB11FIP2 (RAB11 family interacting protein 2)
- PROP1 (PROP paired-like homeobox 1)
- XIC (X chromosome inactivation center)
- SLC28A3 (solute carrier family 28 member 3)
- PPP3CA (protein phosphatase 3 catalytic subunit alpha)
- PDLIM5 (PDZ and LIM domain 5)
- QKI (QKI, KH domain containing RNA binding)
- FAM107A (family with sequence similarity 107 member A)
- ARHGAP6 (Rho GTPase activating protein 6)
- UBFD1 (ubiquitin family domain containing 1)
- TGFBR3 (transforming growth factor beta receptor 3)
- CAPN3 (calpain 3)
- PSORS1C2 (psoriasis susceptibility 1 candidate 2)
- PKIA (cAMP-dependent protein kinase inhibitor alpha)
- MRPS16 (mitochondrial ribosomal protein S16)
- ENOSF1 (enolase superfamily member 1)
- ZEB2 (zinc finger E-box binding homeobox 2)
- MMRN1 (multimerin 1)
- STARD8 (StAR related lipid transfer domain containing 8)
- MPL (MPL proto-oncogene, thrombopoietin receptor)
- BTK (Bruton tyrosine kinase)
- CR1 (complement C3b/C4b receptor 1 (Knops blood group))
- COPG1 (coat protein complex I subunit gamma 1)
- TM6SF1 (transmembrane 6 superfamily member 1)
- SHC3 (SHC adaptor protein 3)
- KHSRP (KH-type splicing regulatory protein)
- HOXA5 (homeobox A5)

Decreased expression (34):
- RPS4Y1 (ribosomal protein S4 Y-linked 1)
- TNIP1 (TNFAIP3 interacting protein 1)
- FBXO11 (F-box protein 11)
- CABYR (calcium binding tyrosine phosphorylation regulated)
- ZNF250 (zinc finger protein 250)
- PTK2 (protein tyrosine kinase 2)
- NKX2-1 (NK2 homeobox 1)
- FOXA2 (forkhead box A2)
- PLSCR3 (phospholipid scramblase 3)
- GPBP1L1 (GC-rich promoter binding protein 1 like 1)
- FOS (Fos proto-oncogene, AP-1 transcription factor subunit)
- OVOL2 (ovo like zinc finger 2)
- KLF7 (KLF transcription factor 7)
- MSX2 (msh homeobox 2)
- CBLN1 (cerebellin 1 precursor)
- NSD2 (nuclear receptor binding SET domain protein 2)
- MAP3K9 (mitogen-activated protein kinase kinase kinase 9)
- PROM1 (prominin 1)
- FTH1 (ferritin heavy chain 1)
- TXNL4B (thioredoxin like 4B)
- TMEM120B (transmembrane protein 120B)
- PKD2L2 (polycystin 2 like 2, transient receptor potential cation channel)
- CNTN5 (contactin 5)
- NHLH2 (nescient helix-loop-helix 2)
- NPAS3 (neuronal PAS domain protein 3)
- MAP9 (microtubule associated protein 9)
- SLC25A38 (solute carrier family 25 member 38)
- MSH6 (mutS homolog 6)
- CSN3 (casein kappa)
- BBS7 (Bardet-Biedl syndrome 7)
- PLCB4 (phospholipase C beta 4)
- CXXC4 (CXXC finger protein 4)
- AP3B2 (adaptor related protein complex 3 subunit beta 2)
- METAP1 (methionyl aminopeptidase 1)

Gene list: BRD-K45807461
